A549 UNC1999 10UM 72H
Homo sapiens, Enrichr library Sciplex Drug Perturbation Signatures 2025

Set type: genes differentially expressed after treatment with a drug or compound
Resource: https://jaspar.elixir.no/

Up-regulated or higher (500):
AATF, ABCA1, ABCB7, ABCC3, ABCC4, ABCG1, ABTB2, ACACA, ACBD3, AFF4, AGFG1, AGO3, AGPAT3, AGR2, AKAP10, AKAP12, AKT3, ANK3, ANKRD27, ANKRD28, ANKRD44, AP2B1, APPL2, APTX, ARHGAP12,
ARHGAP26, ARHGEF28, ARIH1, ARNT2, ASPH, ATAD1, ATP2A2, ATP8B1, ATP9A, ATRN, ATXN2, AVEN, BABAM2, BAIAP2L1, BAZ1A, BAZ2B, BCAS3, BIRC6, BMERB1, BMP6, BMPR1B, BPTF, BRAF, BRD4, CAAP1,
CACNA1D, CALU, CAMSAP2, CAPZB, CARS1, CATSPERB, CCDC12, CCDC91, CD109, CD46, CD99L2, CDC42BPA, CDC42SE2, CDK13, CDK17, CEMIP, CEMIP2, CEP85L, CFDP1, CHKA, CHORDC1, CLDN2, CLIC4, CLINT1, CLIP1,
CLIP2, CLOCK, CMSS1, CNOT2, CNTNAP3B, COG5, COPA, COPG1, CP, CPLANE1, CPPED1, CREBBP, CRIM1, CRY1, CST1, CTBP2, CTNNA2, CTSL, CUEDC1, CUL3, CUL5, CYP20A1, CYRIB, DAND5, DCBLD2,
DDIT3, DENND4A, DENND5A, DGKD, DIDO1, DIP2C, DIPK1A, DNAAF9, DNAJC10, DOCK1, DOCK5, DPEP2, DPY19L3, DSTN, DSTYK, DUSP16, DYM, DYNC1LI2, EBF1, ECE1, ECPAS, EEIG1, EFL1, EFNA5, EIF2AK3,
EIF3A, EIF4G2, ELF2, EML4, ENAH, ENOSF1, EP400, EPB41, EPHX1, EPS8, ERLEC1, ERMP1, ERN1, ETNK1, EVA1C, EXT1, FA2H, FADS2, FAF1, FAF2, FAM168B, FAM222B, FAR1, FBXL20, FBXO11,
FBXW7, FCGBP, FER1L6, FLVCR1, FMNL2, FNDC3A, FNDC3B, GABRB3, GALNT15, GBE1, GCC2, GDI2, GFPT1, GGNBP2, GLG1, GOLGA4, GOLGB1, GOLPH3L, GORASP2, GOSR1, GPAT3, GPCPD1, GPD2, GRAMD1A, GSK3B,
GSR, HDAC8, HM13, HNF1A, HOMER2, HUWE1, IARS1, IER3, IGF2BP2, IGF2BP3, IGFBP3, IL1R1, IRAK2, ITCH, ITGA3, ITGAV, ITGB5, ITSN2, KANSL1, KAT6B, KCNK1, KCNT2, KDELR1, KIAA1217, KIAA1671,
KIF13B, KIF16B, KLHDC10, KLHL24, KLHL5, KMT2C, KMT2E, KMT5B, KYNU, LARGE1, LARP1B, LDLRAD4, LGR4, LHFPL2, LIMCH1, LIMS1, LMBR1, LPAR1, LPGAT1, LRBA, LRMDA, LRP12, LRP8, LRPPRC, LRRFIP1,
LSM14A, LTAP1, LUC7L, MACROD2, MAML3, MAMLD1, MAP1B, MAP2K4, MAP3K2, MAP3K5, MAP3K8, MARCHF7, MBNL1, MCU, MED13, MED13L, MEF2A, MGA, MLLT10, MLPH, MSN, MTA3, MTCL1, MTHFD1L, MTUS1,
MUC5AC, MUC5B, MYO18A, MYO1B, MYO1D, MYO6, MYO9A, MYO9B, MZF1, N4BP2L2, NAA15, NBAS, NBEA, NCOR1, NEK9, NFX1, NKTR, NOL10, NOSTRIN, NOVA1, NPAS2, NPEPPS, NPLOC4, NR2C1, NT5C2,
NTN4, NUMB, ODR4, OGA, OPA3, OS9, OSBP, OSBPL9, P2RX4, P4HB, PABPC1, PAFAH1B1, PAN3, PAPPA, PAPSS2, PARVA, PBRM1, PCDH9, PCDHB16, PCED1B, PCMT1, PDE7A, PDE8A, PDE8B, PDGFD,
PDK4, PDXDC1, PDZD8, PGRMC2, PHACTR2, PHF20, PIBF1, PIP4K2A, PIP5K1A, PKP4, PLA2G4A, PLAUR, PLD5, PLEKHA5, PLEKHH2, PM20D1, PMEPA1, PMM2, POC1B, PON2, POU2F1, PPARG, PPFIA1, PPP1R21, PPP2R5A,
PPP4R3A, PRKAG2, PRKCA, PRKD2, PRKRA, PRSS3, PSAT1, PSD3, PTGS2, PTPRJ, PTPRM, QRICH1, RAB1A, RAB3GAP1, RAB6A, RAP1GAP2, RAP1GDS1, RAPH1, RASA2, RASAL2, RASEF, RASSF3, RBBP8, RBFOX2, RBM39,
RBPMS, REEP3, REEP5, RELB, RHOQ, RHPN2, RIMKLB, RIN2, RNASE1, RNF115, RNF19A, RNF216, RNF38, ROCK1, RORA, RPL13A, RPL37, RPS6KA3, RPS9, RRBP1, RRP12, RSPRY1, SAMD4A, SAP30BP, SAR1A,
SBF2, SBNO1, SCARB1, SCD, SCFD1, SEC11A, SEC13, SEC24D, SEC31A, SEC63, SEL1L3, SENP6, SEPTIN9, SH3D19, SHLD1, SIDT1, SIPA1L3, SLC12A2, SLC22A3, SLC23A1, SLC33A1, SLC35F3, SLC35F5, SLC38A9, SLC41A2,
SMAD2, SMAD6, SMG7, SMOC1, SMURF1, SMURF2, SMYD2, SNAP25, SND1, SNX8, SOS1, SPACA6, SPAG9, SPATS2, SPATS2L, SPG11, SPOP, SPPL2A, SPRED1, SREBF2, SREK1, SSH1, ST3GAL1, STK39, STRN3,
STX1A, SUCO, SUPT6H, TAF15, TANC2, TANK, TAOK1, TASOR2, TBC1D14, TBC1D8, TBCE, TBL1X, TCF7L2, TCP11L1, TGFBI, TGFBR2, THSD4, THSD7A, TLK1, TMEM117, TMEM156, TMEM263, TMEM87A, TNIP1, TNPO3,
TNRC6B, TRA2A, TRAPPC10, TRAPPC9, TRIB3, TRIO, TRPC4AP, TSC22D2, TSPAN15, TSPAN3, TTC27, TTC28, TTC3, TXNDC15, UBA2, UBAP1, UBAP2, UBE2E1, UBE2E3, UBE2O, UBR1, UBR2, UBXN4, UGGT1, UNC13A,
UNC13B, USF3, USP3, USP32, UTRN, VGLL4, VPS13B, WAC, WDFY2, WDR44, WIPI1, WSB1, WTAP, WWP2, XPR1, YARS1, ZBTB35, ZFAND3, ZHX2, ZMYM2, ZNF148, ZNF33A, ZNF609, ZNF644, ZNRF1

Down-regulated or lower (500):
PRR14L, ABL2, CHRNA5, DNAJA1, CMIP, RSL1D1, CENPE, CD81, ASAP1, EMC3, ARID2, PEAK1, SPTBN1, ATAD2, SRSF10, RPL28, KRT7, FLNB, PDCD11, RBFOX3, RPL5, EXOC6B, AIMP2, SNRPB, NFIA,
ZNRF3, S100A10, S100A4, PRKD3, MYO19, SETX, RAD54L2, CLEC16A, CCT7, R3HDM1, LDHA, SQSTM1, IGSF11, DHX9, TUBGCP5, TXN2, TAPBP, IMMT, ARL4C, HMMR, PMS1, CAMKMT, RFWD3, ABHD3, DNAJC13,
ATP1B1, ANXA1, ATAD5, MKI67, NCEH1, NCAPG2, ZDHHC14, MSH2, TMCC1, ALDH3A1, ASH1L, CTNND1, SGO2, PRPF3, HSPD1, MRPS34, TNFRSF10A, GPRIN3, PRKCSH, STK38, MAGI3, UGDH, PCYOX1, CNTN1, ANXA4,
GPBP1, ADAM17, RPLP1, EPHA6, KHDC4, FAT1, AKR1B1, HACD2, PLOD2, RHOBTB1, SMC4, COX8A, PDIA4, ANO6, NCOA3, RAB11FIP3, CPLX2, NRCAM, GPC6, CDK6, ANLN, MGST1, CCDC80, RHOT1, SUZ12,
SRRM1, MEGF9, RPS14, TRAM1, ADCY9, PDE4B, VPS72, STIP1, KTN1, ROBO1, DSPP, H3-3B, EIF2AK2, FOXM1, AOPEP, PTPN12, ACTN4, AHNAK2, RPS27A, PLEC, DNM1, BRCA1, CAMK1D, CYP24A1, TTC23,
DCAKD, VPS4B, SLC35B4, CAND1, NCOA2, ZKSCAN1, RPS7, SEPTIN11, UBR4, MSI2, TXNRD1, SETBP1, SRGAP2, PARK7, TFAP2A, AKR1C3, GCNT2, RPS11, S100A6, GRAMD1B, TOB1, VIM, TPM3, CHAF1A, EDN1,
ANTXR1, YWHAE, BRCA2, LDLR, HERC4, ATF7IP2, VDAC2, OSGIN2, JAG1, MYOF, PHF14, NAA25, NRIP1, PTGR1, SLIT3, FTO, ARHGAP21, PTBP1, JPT1, TNFRSF1A, ELP4, HSP90B1, CHST11, PPM1G, ALDH1A1,
FAM177A1, MALT1, SLX4IP, TPI1, TUBA1B, HIF1A, ULK2, PILRB, KNTC1, CCT3, THADA, TMBIM6, FKBP5, QSER1, PARPBP, BHLHE40, FOXK1, HNRNPR, WWOX, CALM2, SHMT1, CSTF3, PBX1, SUMF1, VCP,
PUM1, FBXL7, PHF20L1, EXOC4, CSE1L, RSF1, MRPS27, WDHD1, RAD18, DDB2, LAMP2, VRK1, SLC22A23, IPO8, APP, JUP, DTNB, SLC25A5, TNFSF15, MDM4, ZBTB20, RPL7, IL13RA1, MEIS2, BSG,
CCND1, PRR11, R3HDM2, IRS2, GPRC5A, ZSWIM6, GINS4, SYNE2, NDUFAF6, MACF1, FOXK2, PTPRG, YWHAB, MPG, PNPT1, LPP, RAD21, TRIM28, CNNM1, EIF2AK1, PTBP3, TP63, EIF2S3, CCT4, IGF2BP1,
BDP1, ATRX, FRMD3, FANCI, TUT4, KIF4A, TRPM7, RPL29, SLC1A5, TUBB, HSP90AA1, ECT2, SLC25A13, ZFP36L1, ATG7, NUP205, MTDH, SEMA4B, CD63, ARHGAP11B, PRRC2C, CELF1, ARHGAP18, ENO1, CLU,
SCFD2, TFDP2, ELMO1, NLN, FAM107B, FRYL, TLR6, RPS8, XPO1, G3BP2, UBTF, RAD51B, FANCA, MACROD1, AKR1C1, DIS3L, MMS22L, FDFT1, DLG1, SPIDR, FAM168A, NUP210, RSU1, GAPDH, TOP6BL,
CUX1, BCAT2, SLMAP, MGAT5, GNAQ, BMPR2, FSTL4, TBC1D5, TPX2, MASTL, GCLC, ACTN1, TNS4, ARID1A, B4GALT1, FCF1, SRC, SYNGAP1, PRNP, RPL7A, HNRNPUL1, LCLAT1, MYO10, TBCK, PGAP1,
SLC3A2, MUSK, CCT2, PDLIM1, MPRIP, PA2G4, RBL1, DNAJC5, KRT8, GLIS3, RPS29, DUSP4, LIN52, PPP5C, PDE3A, NR4A2, PLCH1, PPIP5K2, FAM13A, ATE1, MBTD1, PDE4D, GNPDA1, ARL15, ANKRD26,
IQGAP2, RDX, RPLP2, TUFM, PARD6B, GINS1, PRELID2, FARP1, KIF20B, ZMYM4, CACNA2D1, TPR, DMWD, SLC35D2, LARP4B, ZRANB3, TOM1L1, SYT1, RNF213, RAD9A, DIAPH3, ECHDC1, CREM, DOCK10, PIGU,
PLCE1, PTPRF, EIF4G1, MCM4, MCM7, PHAX, EPB41L1, IMMP2L, SLC2A3, PKM, UBE2R2, PTMS, TPM4, SMIM14, FTH1, KRT81, COL5A2, ATP1A4, PFN1, HECTD4, IWS1, R3HCC1L, NQO1, ANXA2, WWC1,
TTC17, RERE, SLC7A5, TBC1D9B, MRE11, MDM2, PROC, RPL19, IPO9, PRC1, DGLUCY, GPX2, KRT18, UBL4A, SPTAN1, PLEKHA6, NUCKS1, FLNA, EPRS1, RBBP4, TMSB4X, AKR1B10, ATP1B3, LOC112694756, CCND3,
ARHGAP24, RMND5A, ASAP2, TEAD1, FARS2, RNPC3, SHKBP1, DDX24, BRI3BP, NCAPD2, RPL35, ZFAND5, B4GALT5, KPNA4, KDELR2, BCL2L1, GPHN, SKA2, EHBP1, DAPK1, CENPF, TBCA, MIER1, SERPINE1, RAB10,
NPM1, NSMCE2, PAPOLA, TKT, SLC30A6, MTHFD1, NUP214, CCDC138, HACD3, CALR, RAD52, PRKDC, DIAPH1, CELSR1, PHGDH, STOX2, DCAF7, WDR45, FKBP11, FBXO17, EFTUD2, YWHAG, MRPL13, UBQLN1, MRTFA,
APLP2, CMC1, DENND5B, RECQL, IGF1R, DCDC2, TGOLN2, ABHD12, HSPA8, SFTPA2, HP1BP3, YWHAQ, PERP, EIF5AL1, VCF1, AFG2A, CTSB, FTL, PRAG1, CLPTM1, COMMD10, WDR62, CNNM2, TCF12, CENPP
